# CPC007 A549 6H-BRD-K85051645-10.0

Organism: Homo sapiens
Source: Enrichr library LINCS L1000 Chem Pert
Set type: genes differentially expressed after treatment with a drug or compound
Resource: https://clue.io/

Up-regulated or higher (28):
- IQCH (IQ motif containing H)
- UBR7 (ubiquitin protein ligase E3 component n-recognin 7)
- ASS1 (argininosuccinate synthase 1)
- ADK (adenosine kinase)
- DDX19A (DEAD-box helicase 19A)
- CTTN (cortactin)
- SLC38A6 (solute carrier family 38 member 6)
- ABHD2 (abhydrolase domain containing 2, acylglycerol lipase)
- DPM3 (dolichyl-phosphate mannosyltransferase subunit 3, regulatory)
- EXT1 (exostosin glycosyltransferase 1)
- CYP2A7 (cytochrome P450 family 2 subfamily A member 7)
- C6orf62 (chromosome 6 open reading frame 62)
- GARRE1 (granule associated Rac and RHOG effector 1)
- KDELR2 (KDEL endoplasmic reticulum protein retention receptor 2)
- NHLRC2 (NHL repeat containing 2)
- BDH2 (3-hydroxybutyrate dehydrogenase 2)
- NTRK2 (neurotrophic receptor tyrosine kinase 2)
- H2BC5 (H2B clustered histone 5)
- IGFBP1 (insulin like growth factor binding protein 1)
- ALG8 (ALG8 alpha-1,3-glucosyltransferase)
- ARL4C (ARF like GTPase 4C)
- DMAC2 (distal membrane arm assembly component 2)
- CEP104 (centrosomal protein 104)
- NR0B2 (nuclear receptor subfamily 0 group B member 2)
- QTGAL (queuosine-tRNA galactosyltransferase)
- CETN3 (centrin 3)
- NR0B1 (nuclear receptor subfamily 0 group B member 1)
- DBH (dopamine beta-hydroxylase)

Down-regulated or lower (68):
MVB12B, AVIL, ERGIC3, ACOX1, FASTKD1, ARMH3, AASS, PUS7L, CANT1, FAM53B, CHI3L1, HADHA, COMT, ABCC8, CHD7, ASMT, NOC2L, DPT, ATXN2L, FLJ42627, ASB6, ABCA1, RPAP1, GJB5, APOE,
NET1, TLCD3A, ABCC6, VAT1, IPO7, ABAT, NRSN2, ELSPBP1, FRZB, HNRNPH2, B4GALNT1, CHRD, ATP8B2, HTR3A, NRCAM, ATP5MJ, HCG4B, AGRN, BEX4, METTL4, DSP, CD24, BET1, DFFB, CMAS,
ASF1B, DYNLT1, IGLV6-57, CAPRIN1, CHD3, INHBE, GP2, ELK4, CDV3, ANKRA2, LOC100170939, LMO4, KCND3, POLD4, PTMA, TMEM267, FGFR2, FPR2
